Organism: Homo sapiens
Source: Enrichr library LINCS L1000 Chem Pert
Set type: genes differentially expressed after treatment with a drug or compound
Resource: https://clue.io/

Up-regulated or higher (19):
- ARID5B (AT-rich interaction domain 5B)
- ATP1B1 (ATPase Na+/K+ transporting subunit beta 1)
- C6orf62 (chromosome 6 open reading frame 62)
- CELF2 (CUGBP Elav-like family member 2)
- CPA3 (carboxypeptidase A3)
- CREB1 (cAMP responsive element binding protein 1)
- DICER1 (dicer 1, ribonuclease III)
- GADD45B (growth arrest and DNA damage inducible beta)
- ID2 (inhibitor of DNA binding 2)
- MAGEA3 (MAGE family member A3)
- MEIS1 (Meis homeobox 1)
- NGRN (neugrin, neurite outgrowth associated)
- NRIP1 (nuclear receptor interacting protein 1)
- PLCB4 (phospholipase C beta 4)
- POLG2 (DNA polymerase gamma 2, accessory subunit)
- TCF3 (transcription factor 3)
- THAP11 (THAP domain containing 11)
- TMEM47 (transmembrane protein 47)
- WFS1 (wolframin ER transmembrane glycoprotein)

Down-regulated or lower (49):
- FOSL1 (FOS like 1, AP-1 transcription factor subunit)
- AZGP1 (alpha-2-glycoprotein 1, zinc-binding)
- PCSK1N (proprotein convertase subtilisin/kexin type 1 inhibitor)
- JUN (Jun proto-oncogene, AP-1 transcription factor subunit)
- KRT23 (keratin 23)
- EGR1 (early growth response 1)
- CASP10 (caspase 10)
- EGR3 (early growth response 3)
- SOX9 (SRY-box transcription factor 9)
- MFAP5 (microfibril associated protein 5)
- ENC1 (ectodermal-neural cortex 1)
- PRKCH (protein kinase C eta)
- KLK6 (kallikrein related peptidase 6)
- CFI (complement factor I)
- NELL2 (neural EGFL like 2)
- CCL2 (C-C motif chemokine ligand 2)
- DUSP6 (dual specificity phosphatase 6)
- MAL (mal, T cell differentiation protein (MAL blood group))
- LMO2 (LIM domain only 2)
- PLLP (plasmolipin)
- DCN (decorin)
- DKK1 (dickkopf Wnt signaling pathway inhibitor 1)
- HBB (hemoglobin subunit beta)
- CA2 (carbonic anhydrase 2)
- RNASE1 (ribonuclease A family member 1, pancreatic)
- SPRED2 (sprouty related EVH1 domain containing 2)
- STC1 (stanniocalcin 1)
- PTN (pleiotrophin)
- IL1R1 (interleukin 1 receptor type 1)
- GDF15 (growth differentiation factor 15)
- MT1F (metallothionein 1F)
- IER3 (immediate early response 3)
- PHLDA2 (pleckstrin homology like domain family A member 2)
- NT5E (5'-nucleotidase ecto)
- SPRY4 (sprouty RTK signaling antagonist 4)
- TNFRSF11B (TNF receptor superfamily member 11b)
- VAMP8 (vesicle associated membrane protein 8)
- STX1A (syntaxin 1A)
- RBP1 (retinol binding protein 1)
- MYC (MYC proto-oncogene, bHLH transcription factor)
- MXRA5 (matrix remodeling associated 5)
- SCRG1 (stimulator of chondrogenesis 1)
- DDIT3 (DNA damage inducible transcript 3)
- PLPPR1 (phospholipid phosphatase related 1)
- PHLDA1 (pleckstrin homology like domain family A member 1)
- MAFF (MAF bZIP transcription factor F)
- DNAJC6 (DnaJ heat shock protein family (Hsp40) member C6)
- EEF1A2 (eukaryotic translation elongation factor 1 alpha 2)
- PLAU (plasminogen activator, urokinase)

Gene set: LJP006 HS578T 3H-AS-605240-10
